Set: CPC006 PC3 24H-BRD-K94325918-10.0
Species: Homo sapiens
Database: Enrichr library LINCS L1000 Chem Pert
Set type: genes differentially expressed after treatment with a drug or compound
Resource: https://clue.io/

Up-regulated or higher (225):
A4GALT, ABCA1, ABHD2, ACAN, ACAP1, ACTG1, ADAM10, ADAM11, ADCY2, ADCYAP1, ADH5, ADRA2A, AGRN, AKR1B1, AKR1C2, ALDH1L1, ALDH3A1, AMDHD2, AMPD1, AMPD2, ANKRD17, ANP32A, ANXA2P1, ANXA2P2, AP2S1,
AP3S2, APOE, AQP1, ARHGAP28, ARHGEF15, ARHGEF3, ARHGEF6, ASAH1, ASAP1, ASRGL1, ATG9A, ATP1A1, ATP2B1, ATP5F1D, ATPAF2, AURKB, AZGP1P1, B3GALT4, BAP1, BCKDK, BCL10, BCL2L14, BEX4, BICD2, BTBD3,
C11ORF48, C2CD5, C5, CA14, CACNA1D, CACNG4, CACNG5, CALM3, CALR, CASP1, CASP10, CBLL1, CCDC6, CCDC81, CCHCR1, CCL25, CCND1, CCR9, CD244, CD40, CD6, CD99, CDC25B, CDH15, CDH3,
CDHR1, CDK13, CEP135, CEP76, CERS4, CFH, CHMP4A, CHRNA9, CLP1, CNTN1, COL8A2, COPS7A, CORIN, COX16, CPD, CRCP, CRKL, CRLF2, CROCC, CTBP1, DCAF10, DCTD, DDIT4, DDX28, DICER1,
DMAC2L, DNAH9, DNAI2, DNMT3L, DNTTIP2, DPM2, DPP3, DTNA, DTX3, DYNLT1, E2F2, E2F3, EDEM3, EEF1D, EGF, EIF2S2, ENTREP3, EPB41L2, EPOR, ERGIC3, ERLIN1, ESR1, EZH1, FAM53C, FBL,
FBP2, FBXL12, FBXO9, FGFR1, FKBP15, FOSL2, FOXO1, FOXRED2, GABRB3, GAS2, GATA1, GLRA3, GNS, GOLGA1, GPR22, GRID2, GRIK1, GZMA, H4C4, HCRT, HDC, HDGFL3, HEG1, HEMK1, HEY1,
HHLA1, HIC2, HIGD1B, HIGD2A, HLA-C, HLF, HNF4G, HNRNPAB, HNRNPM, HOXD1, HSD17B11, IL4R, IMPDH1, JPT2, JUN, KANSL2, KBTBD2, KIAA0485, KIF5C, LAMB1, LAP3, LOXL3, MAGED2, MAIP1, MAP2K5,
MAPKAPK5-AS1, MCM3, MNAT1, MPIG6B, NFATC3, NOP14-AS1, NPAS2, NPC1, NPY, NRL, NTRK2, NXT2, OR2B2, PHKB, PKP3, PNP, POLD4, PRC1, PRDX1, PRKAG2, PSMD9, PTK2B, PUDP, RAB3GAP1, RAD50,
RAD51C, RBM15B, REX1BD, RRAGA, SLC35A1, SMC1A, SNCA, SYK, SZRD1, TAF4, TAFAZZIN, TAX1BP1, TBXA2R, THAP12, TMEM97, TNFAIP8, TRAPPC3, TRIM13, TSKU, UBE2C, UBQLN2, UNC93B1, VAV3, VWA7, WASHC3

Down-regulated or lower (189):
AAGAB, ABCE1, ABHD5, ACSBG1, ADAM5, AGGF1, AHCYL2, AJAP1, AKR1C1, ALOX5AP, AMH, ANAPC5, ANKRD2, ANKRD36BP2, APAF1, APBA1, APPBP2, ARHGDIB, ARHGEF16, ASB1, ATP5MJ, BBS10, BTN3A1, C19orf53, CACNA1C,
CACYBP, CALM3, CALU, CAPN3, CAPN9, CASP10, CASQ2, CBFA2T2, CCDC92, CCHCR1, CCL8, CCNK, CD164, CD1B, CD24, CD36, CD47, CD84, CD86, CDC14B, CDC16, CDK5RAP3, CDKL3, CES1, CHIC2,
CHST3, CHST5, CIAPIN1, CIZ1, CLDN11, CLEC5A, CLTA, CMA1, CMAHP, CNTLN, COL4A6, COL5A1, COPS7B, COX5B, CPNE6, CR2, CRISP1, CSPG4, CTAG2, CTSE, CTTN, CYLD, CYP1A1, CYP2A7P1, DAXX,
DCAF6, DCAF7, DDR1, DEGS1, DIMT1, DLK2, DNASE2, DPY19L2P2, DUSP26, EEF1D, EFNA4, EIF1, ELF4, ENOPH1, ENPP1, EPS8L2, ETAA1, ETF1, ETV5, EVX1, EYA2, FCAR, FDFT1, FERMT2, FGF18,
FGFR2, FHL1, FLJ11292, FUBP1, GABRR2, GAL, GFI1B, GNAS, GORASP2, GPATCH3, GPATCH8, GPR161, GRK3, GRM8, GRN, GTF2A1, GUCY1A2, H2AC4, H2AC6, H2AZ2, HLA-DMA, HLA-DOA, HPGDS, HROB, HSPA13,
IGFBP6, IKBKB, ITGA10, ITGB5, ITSN2, KAZN, KIAA0509, KIF14, KIF22, KIR3DL1, KNL1, KNOP1, KYAT3, LHX1, LINC01565, LRIT1, LRRC41, LSR, MAPKAPK2, MEF2C, NENF, NPR1, NPRL3, NRCAM, NRSN2,
NTRK2, NUP133, OXCT1, PAFAH1B3, PCM1, POLB, PPAN, PPBP, PPP1R15A, PRKACA, PRKACB, PRPF18, PRUNE1, PTK2, PTPN21, RAC2, RECK, RIOX1, SEC63, SLC37A4, SLC5A6, SUGCT, TIMM17B, TJP1, TMEM259,
TOMM34, TRAPPC6A, TRIM2, TSLIG2, WASF3, ZC2HC1C, ZNF787, ZNF79, ZNF862, ZNHIT3, ZNHIT6, ZSCAN18, ZSCAN2, ZSCAN5A
